Set: LJP006 MCF7 24H-nintedanib-0.37
Species: Homo sapiens
Database: Enrichr library LINCS L1000 Chem Pert
Set type: genes differentially expressed after treatment with a drug or compound
Resource: https://clue.io/

Up-regulated or higher (51):
- ALDOC (aldolase, fructose-bisphosphate C)
- APOD (apolipoprotein D)
- BACE2 (beta-secretase 2)
- CCL20 (C-C motif chemokine ligand 20)
- CDH3 (cadherin 3)
- COL1A1 (collagen type I alpha 1 chain)
- DNAJC12 (DnaJ heat shock protein family (Hsp40) member C12)
- EFEMP1 (EGF-like fibulin extracellular matrix protein 1)
- FKBP1B (FKBP prolyl isomerase 1B)
- FXYD3 (FXYD domain containing ion transport regulator 3)
- GBP2 (guanylate binding protein 2)
- GLRX (glutaredoxin)
- GREM1 (gremlin 1, DAN family BMP antagonist)
- HLA-DQA1 (major histocompatibility complex, class II, DQ alpha 1)
- IER3 (immediate early response 3)
- KRT15 (keratin 15)
- KYNU (kynureninase)
- LGALS1 (galectin 1)
- LGALS3BP (galectin 3 binding protein)
- LXN (latexin)
- MAP1B (microtubule associated protein 1B)
- MEIS2 (Meis homeobox 2)
- MINDY1 (MINDY lysine 48 deubiquitinase 1)
- MMP7 (matrix metallopeptidase 7)
- NEDD4L (NEDD4 like E3 ubiquitin protein ligase)
- NR3C1 (nuclear receptor subfamily 3 group C member 1)
- NUCB2 (nucleobindin 2)
- OAS3 (2'-5'-oligoadenylate synthetase 3)
- PHGDH (phosphoglycerate dehydrogenase)
- PLAAT4 (phospholipase A and acyltransferase 4)
- PNMA2 (PNMA family member 2)
- PPOX (protoporphyrinogen oxidase)
- PRDX2 (peroxiredoxin 2)
- PROS1 (protein S)
- RAC2 (Rac family small GTPase 2)
- RARRES1 (retinoic acid receptor responder 1)
- RFX5 (regulatory factor X5)
- RNF128 (ring finger protein 128)
- RNF43 (ring finger protein 43)
- SLC25A14 (solute carrier family 25 member 14)
- SULF1 (sulfatase 1)
- SYT1 (synaptotagmin 1)
- TAPBPL (TAP binding protein like)
- TCN1 (transcobalamin 1)
- TFPI (tissue factor pathway inhibitor)
- TMEM45A (transmembrane protein 45A)
- TMT1A (thiol methyltransferase 1A)
- TRIM2 (tripartite motif containing 2)
- TSPAN8 (tetraspanin 8)
- UBE2L6 (ubiquitin conjugating enzyme E2 L6)
- VWA5A (von Willebrand factor A domain containing 5A)

Down-regulated or lower (21):
- GNAI1 (G protein subunit alpha i1)
- RGCC (regulator of cell cycle)
- TIMP3 (TIMP metallopeptidase inhibitor 3)
- RGS2 (regulator of G protein signaling 2)
- PHLDA1 (pleckstrin homology like domain family A member 1)
- KLF4 (KLF transcription factor 4)
- HSPA8 (heat shock protein family A (Hsp70) member 8)
- DDX21 (DExD-box helicase 21)
- ADIRF (adipogenesis regulatory factor)
- ODC1 (ornithine decarboxylase 1)
- RGS1 (regulator of G protein signaling 1)
- SLC26A2 (solute carrier family 26 member 2)
- HNRNPAB (heterogeneous nuclear ribonucleoprotein A/B)
- ADRB2 (adrenoceptor beta 2)
- HSPH1 (heat shock protein family H (Hsp110) member 1)
- SMC1A (structural maintenance of chromosomes 1A)
- PTGER4 (prostaglandin E receptor 4)
- MRPS16 (mitochondrial ribosomal protein S16)
- FABP5 (fatty acid binding protein 5)
- CST7 (cystatin F)
- EIF2S3 (eukaryotic translation initiation factor 2 subunit gamma)
